Organism: Homo sapiens
Source: Enrichr library LINCS L1000 Chem Pert
Set type: genes differentially expressed after treatment with a drug or compound
Resource: https://clue.io/

Up-regulated or higher (63):
AAMDC, ADCY2, ALDH7A1, ALMS1, APEH, APOE, ARHGAP28, ARID5A, ASB4, ASRGL1, ATN1, BCKDK, BTBD2, C11ORF48, C11orf71, CA4, CACNG4, CCL18, CCL25, CD244, CD40, CDH3, CDHR1, CEP83, CGGBP1,
CHD7, COL8A2, CPA4, CRTC1, DCAF10, DNAH9, DRD2, DYNC2LI1, ERAP1, ERLIN1, FBXL12, GM2A, GREM2, GRID2, HCRTR2, HDAC6, HEMK1, HSD17B11, ITGA8, JUN, KDM3A, MAIP1, NOP14-AS1, NPAS2, NPC1,
PPP1CC, PRCP, PRKAG2, PTMA, RELB, SKIC2, SLC27A3, SLC5A6, SNCA, TBC1D1, THAP11, TRIM13, UBQLN2

Down-regulated or lower (48):
TFDP1, GABRP, GLRX, COPS7B, CUL9, EIF5A, EED, ARSL, DAG1, ABHD2, ZC3H7B, KRT19P2, GPRASP3, ATP2B2, GNL3L, HTR5A, APAF1, ATP6V1E1, BMAL1, NTRK2, ADAMTS7, APOOL, CA12, KLHL21, BAHD1,
APMAP, EPAS1, EFCAB11, BLNK, DDX17, BLOC1S1, NRTN, BCAT1, HESX1, NRSN2, GOSR2, BAD, ETF1, ADGRE3, DDX4, DRD1, SNAP25, CYLD, CALU, DIMT1, DUSP7, GUCY1A2, APPBP2

Gene list: CPC006 A549 24H-artesunate-10.0
